# CPC006 RKO 6H-ku 0060648 trihydrochloride-10.0

Organism: Homo sapiens
Source: Enrichr library LINCS L1000 Chem Pert
Set type: genes differentially expressed after treatment with a drug or compound
Resource: https://clue.io/

Up-regulated or higher (110):
- AAGAB (alpha and gamma adaptin binding protein)
- AASS (aminoadipate-semialdehyde synthase)
- ABHD5 (abhydrolase domain containing 5, lysophosphatidic acid acyltransferase)
- ACACA (acetyl-CoA carboxylase alpha)
- ACO2 (aconitase 2)
- ADGRB1 (adhesion G protein-coupled receptor B1)
- AGRN (agrin)
- AHCYL2 (adenosylhomocysteinase like 2)
- ALDOB (aldolase, fructose-bisphosphate B)
- ALOX5AP (arachidonate 5-lipoxygenase activating protein)
- ANK2 (ankyrin 2)
- ANKRA2 (ankyrin repeat family A member 2)
- ANKRD36BP2 (ankyrin repeat domain 36B pseudogene 2)
- APBB2 (amyloid beta precursor protein binding family B member 2)
- API5 (apoptosis inhibitor 5)
- APOC1 (apolipoprotein C1)
- APOE (apolipoprotein E)
- ARID4A (AT-rich interaction domain 4A)
- ASAP2 (ArfGAP with SH3 domain, ankyrin repeat and PH domain 2)
- BABAM2 (BRISC and BRCA1 A complex member 2)
- BAD (BCL2 associated agonist of cell death)
- BAHD1 (bromo adjacent homology domain containing 1)
- BAIAP2 (BAR/IMD domain containing adaptor protein 2)
- BCAT2 (branched chain amino acid transaminase 2)
- BCL7C (BAF chromatin remodeling complex subunit BCL7C)
- BIRC2 (baculoviral IAP repeat containing 2)
- BMP2 (bone morphogenetic protein 2)
- C2CD2L (C2CD2 like)
- CA5BP1 (carbonic anhydrase 5B pseudogene 1)
- CALD1 (caldesmon 1)
- CANX (calnexin)
- CBFB (core-binding factor subunit beta)
- CCNC (cyclin C)
- CCND2 (cyclin D2)
- CD36 (CD36 molecule (CD36 blood group))
- CD8B (CD8 subunit beta)
- CDKN2A (cyclin dependent kinase inhibitor 2A)
- CEP104 (centrosomal protein 104)
- CEP85 (centrosomal protein 85)
- CFH (complement factor H)
- CHD5 (chromodomain helicase DNA binding protein 5)
- CHML (CHM like Rab escort protein)
- CHRNA9 (cholinergic receptor nicotinic alpha 9 subunit)
- CIZ1 (CDKN1A interacting zinc finger protein 1)
- CLCA2 (chloride channel accessory 2)
- CLEC11A (C-type lectin domain containing 11A)
- CLEC16A (C-type lectin domain containing 16A)
- CLU (clusterin)
- COPS8 (COP9 signalosome subunit 8)
- CRB1 (crumbs cell polarity complex component 1)
- CTDSP2 (CTD small phosphatase 2)
- CTRB2 (chymotrypsinogen B2)
- CXCL9 (C-X-C motif chemokine ligand 9)
- CXCR1 (C-X-C motif chemokine receptor 1)
- CYP3A43 (cytochrome P450 family 3 subfamily A member 43)
- DCTD (dCMP deaminase)
- DERA (deoxyribose-phosphate aldolase)
- DICER1 (dicer 1, ribonuclease III)
- DLEC1 (DLEC1 cilia and flagella associated protein)
- DPM2 (dolichyl-phosphate mannosyltransferase subunit 2, regulatory)
- DUT (deoxyuridine triphosphatase)
- DYNC1LI1 (dynein cytoplasmic 1 light intermediate chain 1)
- DYRK2 (dual specificity tyrosine phosphorylation regulated kinase 2)
- EFCAB11 (EF-hand calcium binding domain 11)
- EI24 (EI24 autophagy associated transmembrane protein)
- EIF1AX (eukaryotic translation initiation factor 1A X-linked)
- ELF5 (E74 like ETS transcription factor 5)
- ENPP1 (ectonucleotide pyrophosphatase/phosphodiesterase 1)
- ENSA (endosulfine alpha)
- EPAS1 (endothelial PAS domain protein 1)
- EZH1 (enhancer of zeste 1 polycomb repressive complex 2 subunit)
- FERMT2 (FERM domain containing kindlin 2)
- GJD2 (gap junction protein delta 2)
- GNAT1 (G protein subunit alpha transducin 1)
- GTF2H3 (general transcription factor IIH subunit 3)
- HEG1 (heart development protein with EGF like domains 1)
- HIC2 (HIC ZBTB transcriptional repressor 2)
- HIGD1B (HIG1 hypoxia inducible domain family member 1B)
- HSP90B1 (heat shock protein 90 beta family member 1)
- IGFBP1 (insulin like growth factor binding protein 1)
- IGFBP2 (insulin like growth factor binding protein 2)
- IL12A (interleukin 12A)
- KRIT1 (KRIT1 ankyrin repeat containing)
- L1CAM (L1 cell adhesion molecule)
- MIIP (migration and invasion inhibitory protein)
- NEU2 (neuraminidase 2)
- NMT1 (N-myristoyltransferase 1)
- NOX4 (NADPH oxidase 4)
- NPAS1 (neuronal PAS domain protein 1)
- NPM1 (nucleophosmin 1)
- NRG1 (neuregulin 1)
- ODR4 (odr-4 GPCR localization factor homolog)
- OGFRL1 (opioid growth factor receptor like 1)
- OLFML2B (olfactomedin like 2B)
- OR1D2 (olfactory receptor family 1 subfamily D member 2)
- P4HA2 (prolyl 4-hydroxylase subunit alpha 2)
- PDIA6 (protein disulfide isomerase family A member 6)
- PKP3 (plakophilin 3)
- PTK2B (protein tyrosine kinase 2 beta)
- PXN (paxillin)
- RAB3GAP2 (RAB3 GTPase activating non-catalytic protein subunit 2)
- RTN3 (reticulon 3)
- SMC3 (structural maintenance of chromosomes 3)
- TAF1A (TATA-box binding protein associated factor, RNA polymerase I subunit A)
- TCERG1 (transcription elongation regulator 1)
- TIMELESS (timeless circadian regulator)
- UTP14A (UTP14A small subunit processome component)
- WASHC3 (WASH complex subunit 3)
- ZNF862 (zinc finger protein 862)
- ZNF91 (zinc finger protein 91)

Down-regulated or lower (80):
ABCD3, ACHE, ADAP1, ADGRB3, AKAP13, ARHGAP22, ARID4B, ARMH3, ASMTL-AS1, ASRGL1, ATP6V0C, ATP8B2, AURKA, BIRC3, BTF3P11, C9, CBX8, CCL5, CD320, COLGALT2, CSNK1A1, CYP1A2, CYP2A7P1, CYP2W1, DBP,
DHRS2, DPY19L2P2, ECHDC2, EPHA3, ESR1, FAM149B1, FAM153A, GGA1, GNA15, H3C11, HEBP1, HLA-DRA, HLF, HLTF, HNRNPH2, HNRNPR, IMPG1, INO80B, ITCH, KAT8, KDELR2, KDSR, KNOP1, MACF1, MCTP1,
NCAPD2, NCK2, NPEPL1, NR3C1, NR3C2, OSBPL7, PKLR, PLEKHH3, PLXNA1, PNLIPRP1, PRDM16, PRPF18, PTBP2, RECK, REEP4, RENBP, RPA1, RPL18, RREB1, SERPINB13, SIKE1, SLC22A1, SMC1A, SMYD3, SNHG20,
SSTR3, TCL6, THAP11, TMPO, WSB2
